Organism: Homo sapiens
Source: Harmonizome dataset NIBR DRUG-seq U2OS MoA Box Gene Expression Profiles
Set type: drug perturbation
Association: gene-drug perturbation associations by differential expression of gene following drug perturbation
Measurement: gene expression by RNA-seq

Increased expression (3):
- RPL32 (ribosomal protein L32)
- MYL12B (myosin light chain 12B)
- PPDPF (pancreatic progenitor cell differentiation and proliferation factor)

Decreased expression (5):
TK2, NRIP3, ABHD17B, PABPC1, JPT1

Gene set: AD-02-XI19_0.1uM
Dose=0.1uM, 1-[4-(Dimethylamino)phenyl]-3-(1,5-naphthyridin-4-yl)urea, Orexin 1 receptor antagonist targeting HCRT (Novartis, 9821207)
Link: https://pubchem.ncbi.nlm.nih.gov/compound/9821207
